MEF2A KD MOUSE GSE47150 CREEDSID GENE 957 DOWN
Mus musculus (genes given as human orthologs), ChEA3 benchmark signatures

Content: genes that go down after a single transcription factor is knocked out, knocked down or overexpressed (GEO study)

Genes (295):
ACKR1, ACTB, ACTR3, ACTR3B, ACVR2A, ADGRB3, AGO2, AMPD2, ANP32A, AP2S1, APOE, APP, ARF5, ARHGDIA, ARMCX3, ARPP21, ATF4, ATP1B1, ATP2B1, ATP5F1A, ATP5F1D, ATP5PD, ATP6V0C, ATP6V0D1, ATP6V0E2,
ATP6V1A, ATP6V1C1, ATP6V1F, AURKAIP1, B2M, BASP1, BDNF, BEX1, BEX2, BRK1, BSG, CALB1, CALB2, CALM2, CAMK2N1, CAMK2N2, CBX6, CCK, CCND2, CCT6A, CD24, CD81, CDC42, CDIPT, CDKN1A,
CDKN1B, CELF1, CELF4, CEP20, CHAC1, CHCHD10, CLPTM1L, CLU, CNIH2, COX6B1, COX6B2, COX7A2, CRIP2, CST3, CYCS, DAD1, DBI, DCTN2, DCTN3, DEK, DHRS1, DMXL2, DSTN, DUSP1, DUSP14,
DYNLT3, EEIG2, EFHD2, EFNB3, EID1, EIF4A2, ELAVL4, EMD, ENC1, EPHA5, ESD, FAM107A, FAM131A, FBXW11, FBXW7, FCGR3A, FOS, FSCN1, FTH1, GABARAPL1, GABRA1, GAP43, GDA, GDE1, GFAP,
GJA1, GNAI1, GNB2, GNG10, GPM6A, GPM6B, GPR85, GPX1, GPX4, GRM7, H2AZ1, HERPUD1, HIGD1A, HINT1, HMGB3, HMGN3, HNRNPAB, HPRT1, HSBP1, HSD17B12, HSP90AA1, HSP90AB1, ID4, IDI1, IER3,
IFT22, ILK, INSIG1, JKAMP, JUN, KLF7, KLF9, LAMP5, LEPROTL1, LHX2, LMO4, LRRC4C, LYPLA2, MALAT1, MAP1B, MAPK1, MAPK3, MDH1, MDH2, MEF2A, MEF2C, METTL9, MLF2, MORF4L2, MT1A,
MT2A, MT3, MTARC2, MTHFD2, MYH10, NAP1L1, NBEA, NECAB1, NEDD4, NEGR1, NME2, NPTN, NR2F1, NRGN, NRSN1, NWD2, OAZ1, PABPN1, PCBP1, PCDH19, PCDH8, PCP4, PDAP1, PDPK1, PDPN,
PDXP, PFN1, PFN2, PGAM1, PGM2L1, PGP, PGRMC1, PHLPP1, PLA2G7, PLK2, PLPPR4, PLXNC1, PNMA8B, POM121, PPP1R14C, PPP2CA, PPP2R1A, PPP3CA, PRDM8, PRDX1, PRDX6, PRKAR1A, PRNP, PRR13, PSAP,
PSMA4, PSMA7, PSMB4, PTMA, PTN, PTTG1, RAB3A, RAB3C, RAMP3, RAN, RAPGEF2, RASGRF1, RBFOX1, RBFOX3, RBM8A, RCN2, RESP18, RFX3, RGS17, RGS4, RGS7, RHEB, RNF145, RPL19, RPL41,
RPS2, RTN1, RXRB, SAP30, SARAF, SCG2, SCG3, SCOC, SELENOK, SELENOM, SELENOP, SELENOW, SERINC1, SERTM1, SH3BGRL3, SHISA4, SKP1, SLC16A2, SLC17A7, SLC1A2, SLC25A1, SLCO1C1, SNAP25, SNCA, SNHG1,
SNRPB, SPARCL1, SPCS1, SPHKAP, SPOCK1, SPRYD3, SPTBN1, SRP19, STARD4, STX1A, SYBU, SYN2, SYNJ1, SYNPR, SYT1, SYT16, TAFA1, TAFA2, TCEAL9, TCFL5, TENM1, THRSP, TMEM263, TMEM50A, TMEM86A,
TOMM20, TPPP, TSPAN13, TSPAN7, TSPYL4, UBE2E3, UQCR11, UQCRFS1, VGF, VIM, VSNL1, WFS1, XBP1, XIST, YDJC, YWHAB, ZC3H15, ZCCHC12, ZCCHC18, ZWINT
